Organism: Mus musculus
Source: Enrichr library HDSigDB Mouse 2021
Set type: gene signatures collected for Huntington's disease research
Resource: https://www.hdinhd.org/

Genes (553):
Pfn1, Ncf4, Nrros, Tmed3, Cdca3, Selenof, Cxcl16, Panx1, Timp1, Arhgdib, Ctsc, Renbp, Uhrf1, Lpxn, Col1a2, Osmr, Myo1f, Rpl38, Siglecl2, Nubp1, Tlr7, F2r, Sh3gl1, Capg, Asah1,
Lum, Actn1, Adamts5, Fam114a1, Lat2, Mxra8, Tcirg1, Fxyd6, Rab32, Arl6ip1, Sparc, Trim47, Tyms, Serping1, Tmem51, Snai1, Fcgr2b, Rpl19, Cd248, Adgre1, Top2a, Dpysl3, Lmna, Psma5, Acsl5,
Anxa1, Meox1, Ednrb, Fhl1, Wdr1, Prcp, Rhog, Olfml3, Sdc3, Tmem87a, Fkbp10, H2ac4, Fcf1, Cdk2, Cyb561, Nckap1l, Pcolce, Slamf9, Colgalt1, Atp6ap2, Tuba1a, Mcam, Sertad1, E2f1, Igf1,
Ngf, Rps5, Tubb6, Psma4, Antxr1, Sh3bgrl3, Tceal8, Ptbp1, Eef1e1, Ssr4, Ankrd1, Cercam, Clec7a, Atp6v1a, Rras, Csf1, Pabpc1, Apaf1, Nol12, Tmem176b, Lsp1, Cstb, Mcm5, Mettl9, M6pr,
Rpl30, Prelid1, Tmem97, Cd63, Samd9l, Nectin3, Vamp7, Tgfbr2, Sdc2, Col4a2, Cdc42, Adam8, Tpm4, Kcnab2, Lcn2, Rbms3, Chsy1, Rcn3, Apod, S100a4, Dpep2, Pla2g15, Nip7, Tnxb, Pbk,
Plac8, Pxylp1, Laptm5, Nusap1, Ahnak2, Icam1, Ptx3, Kdelr2, Nifk, Hfe, Rpl39, Tpm1, Nfkbiz, Gclm, Mfsd1, Srm, Axl, Ppp2r5c, Cdca4, Bgn, Gusb, Klhl6, Cib1, Atp1b3, Plscr1,
Slc35b1, Nans, H2az1, Lamp2, B9d1, Ccnb1, Ecm1, Csrp1, Zyx, Calm2, Esm1, Tipin, Lrp12, Rpl7a, Tnc, Nudt5, Anxa5, Ppic, Anln, Col16a1, Tbxas1, Pip4k2a, Akr1a1, Mfap5, Sh3bgrl,
Spag5, Rab8b, Adam9, Tpm3, Cbfb, Ctsz, Rpl13a, Lcp1, Ctsh, Ccl7, Snrpg, Lyve1, Gask1b, Cotl1, Vkorc1, Gpx1, Adamts2, Synpo2l, Fxyd5, Arpc5, Mogs, Apoe, Pmp22, Slc48a1, Sla,
Alox5ap, Cdca7, Srpx2, Vmp1, Ccdc80, Bhlhe40, Cd84, Necap2, Lhfpl2, Cd53, C1qc, Rbm3, Aebp1, Col5a1, Snx2, Dynll1, Wls, Vav1, Rps7, Clic5, Anxa2, Dpp7, Nop58, Sra1, Phlda3,
Bmp1, Psmd8, Cdr2, Serpinh1, Vsig4, Plekho2, Lgals9, Myl6, Ly9, Ptgis, Svep1, Pld4, Acer3, Pros1, Vat1, Serp1, Sec61g, Hmgn3, Thg1l, Arrb2, Emp1, Col6a1, Cd68, Fgl2, Cd300ld4,
Hexb, Esyt1, Rrbp1, Prdx1, Rpl36a, Mrc1, Unc93b1, Pno1, Dhx15, Prdx4, Arg1, Aldh1a2, Sirpa, Itga5, Efemp2, Hk3, Cdk1, Rps16, Usp18, Arrdc4, Ifitm2, Spcs3, Socs3, Stat3, Ccl8,
Ch25h, Cdt1, Eif6, Tnfrsf11b, Rps6ka1, Man2b1, Ywhaz, Anpep, Fam111a, Ifit3, Arhgap45, Uck2, Cd44, Hsd17b12, Cklf, Lxn, Folr2, Psmd14, Mmp12, Sphk1, Col3a1, Tmsb10, Fbln2, Ptpn6, Thy1,
Gdf15, Srpx, Ctsk, Abi1, Psat1, Dtymk, Snrpd1, Sec61b, Faap20, Mcm4, Tuba1b, Wipf1, Pamr1, Npm3, Cmpk1, Lima1, Slc40a1, Bmper, C4b, Pacrg, AW551984, Rps6ka4, Sulf1, Lgals3, C1qa,
Arpc1b, Cp, Dcaf13, Septin9, Slc35b3, Loxl2, Lpar6, Lgmn, Arhgap30, Kdelr3, Ywhab, Pla1a, Slc15a3, Soat1, Gnl3, Hmox1, Spp1, Vps29, Dcn, Fstl1, Pcolce2, Aif1, Lpar1, Zfand2a, Ier5l,
Psmd11, Alg5, Rrm1, Cavin3, Slc11a1, Hbegf, Cd52, Tubb2b, Npm1, P2ry13, Tmem43, Coro1a, Mtdh, Ccl2, Vim, Ccl3, Kcnk13, Gpx8, Ifi30, Cmtm7, Slc7a5, Fscn1, Aopep, Sri, Arl11,
Txndc5, Bin1, Hdac1, Cox7a2, Tril, Spg21, Ccn5, Ssr2, Ostc, Sdcbp, Actb, Gnptab, Mmp3, Medag, Hmgn5, Fen1, Shisa5, Coro1b, Atf4, Frzb, Triqk, Smim41, Zeb2, Fkbp11, Rps26,
Spic, Itgb3bp, Sprr1a, Stab1, Arpc3, Orc6, Tmsb4x, Birc5, Marcksl1, Prkcb, Gmfg, Vcam1, Glipr2, Arpc4, Grn, Dap, Srsf2, Maged2, Rpl12, Ptn, Selplg, Gpnmb, Gnb1, Rgs10, Inhba,
Eif4ebp1, Uap1l1, Nhp2, Atp6v1h, Armcx2, Cfdp1, Ly86, Niban2, Smarcb1, Nmral1, Rab5c, Ier3, Gpr176, Flna, Aldh3b1, Rnase4, Rhoc, Clta, Angptl2, Rpl3, Atp8b1, Tspo, Cers2, Lgals3bp, Ttc27,
Rab7b, Sash3, Cdc20, Tyrobp, Brix1, Tmbim1, Cmtm3, Psma7, Tfrc, Evi2a, Snx7, Prc1, Ctsb, Coro1c, Igfbp7, Tgfbi, Sec13, Tlr2, Nme1, Olfml1, Lox, Ebpl, Bola2, Thbs2, Hmgb2,
Rtn4, Dnmt3l, C1qb, Hvcn1, Cbr3, Btk, S100a6, Mad2l1, Ccr5, Mmp14, Cygb, H2ac12, Loxl1, Mcm6, F13a1, Endod1, Cyba, Cdc42se1, Mtpn, Abcc3, S100a11, Snx10, Sh3bp2, Dab2, Serpinf1,
Emp3, P3h3, Trem2, Casp4, Egr1, Lig1, Arf6, Mmp2, P2ry6, Junb, Sat1, Litaf, Cd86, Blvrb, Bcat1, Bud31, Ms4a7, Marcks, Nnmt, Nupr1, Ccl4, Eif4a1, Ccn4, Cibar1, Mllt11,
Nap1l1, Cxcl3, Tcf21, Clec4d, Mcfd2, Pf4, Prpf38a, Dhx32, Msn, Pde1a, Bicc1, Rab15, Tgfbr1, Tgfb2, Skap2, Anxa3, Cnn3, Enpp1, Cfp, Rap1b, Gpx7, Ptpn18, Elovl1, Casp1, Gmds,
Actr3, Mvp, Mpp1

Gene list: Up-regulated Genes In The Heart Of Dox Treated FRDAkd Mice At 16 Wk GSE98790
Study: GSE98790
